Organism: Homo sapiens
Source: Enrichr library HDSigDB Human 2021
Set type: gene signatures collected for Huntington's disease research
Resource: https://www.hdinhd.org/

Genes (15):
RGS5, CRHBP, FCRLB, SNCG, TAC1, HGF, TMEM132C, LHX6, SPARCL1, VAX1, ST8SIA4, RUBCNL, PVALB, WNT16, TCIM

Gene list: Neuronal Community 5 Gene Signature PMID26060301
Study: PMID:26060301
